# CPC012 PC3 6H-BRD-K28610502-10.0

Organism: Homo sapiens
Source: Enrichr library LINCS L1000 Chem Pert
Set type: genes differentially expressed after treatment with a drug or compound
Resource: https://clue.io/

Up-regulated or higher (48):
CLDN7 CCR9 CDC25B ATXN2L ANO2 ALDH1A3 SGF29 GATA3 BLK CLN8 HOXA11 ANXA11 GPAA1 WASHC3 WSB2 CELSR3 DPM2 PDE4DIP AP1M2 IL16 PHKB AHNAK DDX28 VAV3 CCDC106
ITGA2B AURKA CEP83 BTG3 EMC7 CLCNKB WNT7A ARHGAP28 SOX11 CEP72 REX1BD CTRB2 BBS4 CDC40 ATP1A1 ATG9A DNAI2 JPT2 BID AQP1 RAP1GAP ATF1 APOE

Down-regulated or lower (21):
LMX1B, EAPP, BTBD7, IL1R1, APMAP, NRP1, TMEM230, PPP6R1, ZWILCH, NPM3, CD24, AJAP1, PPIA, NAV2, PTMA, HLA-DRA, ATP2B2, NRG1, MEAK7, SLCO5A1, PPFIBP2
